Gene set: BRD-K63550407_-666_MCF7_6.0_h_10.0_um
Species: Homo sapiens
Database: Harmonizome dataset LINCS L1000 CMAP Signatures of Differentially Expressed Genes for Small Molecules
Set type: small molecule perturbation
Association: gene-small molecule associations by differential expression of gene following small molecule perturbation
Measurement: gene expression by L1000 assay

Increased expression (21):
- DACH1 (dachshund family transcription factor 1)
- NT5E (5'-nucleotidase ecto)
- HGF (hepatocyte growth factor)
- MMP7 (matrix metallopeptidase 7)
- JCHAIN (joining chain of multimeric IgA and IgM)
- PLEKHA5 (pleckstrin homology domain containing A5)
- PMP22 (peripheral myelin protein 22)
- RPS6KA2 (ribosomal protein S6 kinase A2)
- OLFM4 (olfactomedin 4)
- IGKV4-1 (immunoglobulin kappa variable 4-1)
- QPCT (glutaminyl-peptide cyclotransferase)
- REG3A (regenerating family member 3 alpha)
- CPB1 (carboxypeptidase B1)
- DDX17 (DEAD-box helicase 17)
- LCN2 (lipocalin 2)
- NPTX2 (neuronal pentraxin 2)
- GAGE3
- TFPI2 (tissue factor pathway inhibitor 2)
- AMIGO2 (adhesion molecule with Ig like domain 2)
- 1060P11.3
- FBLN1 (fibulin 1)

Decreased expression (20):
- LAMA4 (laminin subunit alpha 4)
- SPARC (secreted protein acidic and cysteine rich)
- SULT1A1 (sulfotransferase family 1A member 1)
- CRYAB (crystallin alpha B)
- HSPD1 (heat shock protein family D (Hsp60) member 1)
- PDLIM5 (PDZ and LIM domain 5)
- RSL1D1 (ribosomal L1 domain containing 1)
- TPM4 (tropomyosin 4)
- SLC1A1 (solute carrier family 1 member 1)
- FABP7 (fatty acid binding protein 7)
- ENO1 (enolase 1)
- SRSF6 (serine and arginine rich splicing factor 6)
- UBE2S (ubiquitin conjugating enzyme E2 S)
- CD59 (CD59 molecule (CD59 blood group))
- EIF2S3 (eukaryotic translation initiation factor 2 subunit gamma)
- SCD (stearoyl-CoA desaturase)
- PRMT1 (protein arginine methyltransferase 1)
- TKT (transketolase)
- HSP90AA1 (heat shock protein 90 alpha family class A member 1)
- ARHGDIA (Rho GDP dissociation inhibitor alpha)
